Gene list: bipolar disorder DOID-3312 human GSE46449 sample 572
Species: Homo sapiens
Database: Enrichr library Disease Perturbations from GEO
Study: GSE46449
Set type: genes differentially expressed in disease samples or models against controls
Resource: http://www.ncbi.nlm.nih.gov/geo/

Up-regulated or higher (199):
HLA-DRB3 SLC67A2 CYAT1 PLXDC2 DNASE2 SIGLEC5 LDHC LILRA2 NAF1 HLA-DPB1 LINC01088 IL1R2 VIPR1 SASH1 LETM2 CEP19 USF1 C9orf40 DEMA1 MANSC1 CD177 DNAAF11 DAPK1 ERV3-2 HERC2
BMX B4GALT5 C5AR1 TMEM63C KANSL1-AS1 OGFRL1 CFHR1 AIM2 LOC646470 EIF1AY JCHAIN DAAM2 BCAT1 MTARC1 IGKV3D-15 TMEM140 FBXL16 DHRS9 PRRG4 FCGR3A LOC100507168 CA4 ANG IRAG1 LOC100505956
CRIP2 RPL23AP7 JAKMIP1 RPH3A EGLN1 FKBP5 OXTR CLEC18A NOS3 TNFRSF17 EEF1AKMT3 SPP1 PIERCE2 OASL NEDD4 CBR3 NFE4 NFIL3 GCSAM GMIP FCGR3B RNASE4 LRFN3 EPS8 CENPK
SLC22A1 PLEK COCH CRYZ KAZN IGKV4-1 DNAH12 SLC22A4 CRISPLD2 FAM30A IGLL3P VSIG4 LOC100510692 KCNJ15 HEY1 PTTG1 PLA2G15 ERO1A RPS26 TLR8 HOXB1 SIGLEC9 ELAPOR1 LOC100507286 CEMP1
B3GNT8 PSMA2 LOC100996286 PLP2 ECRG4 TLR2 C14orf132 CYP1B1 SRXN1 PROK2 TDP2 IL2RA TRBV10-2 REPS2 TCEAL9 MME ALDH1A1 PPA1 TPST1 NINJ1 RNF167 BEGAIN SPATA20 BGLAP GAB4
UBE2J1 GPR15 CREB5 NOD2 SLC22A14 EEF2KMT PIP4P2 IFIT2 FLT3 ZNG1A LRRC75A CBFA2T3 ABHD17C S100P SSPN LOC100510485 PTPRN2 TRPM4 ANXA3 TXNDC5 LCE2B SIT1 RPAP3 TUFT1 GBP3
MED4 LRG1 ZNF296 LOC100505937 PRRC2A VMO1 HBG2 RNASE6 ANXA2P1 ABCG1 WDR41 DKFZP566F0947 MYL4 KCNN4 LOC643072 S1PR3 KCTD21 MGAM IKBIP BTNL8 ZNG1F INSC SETD9 IL13RA1 ZNF516
CFH IER3 SLC12A7 LRFN1 LOC100507039 FLVCR1-DT RNF125 PRUNE2 LYPLAL1 LOC100287696 ADM APOBEC3B ANKRD55 NAPSB IGHG2 NME4 NEFL KANSL1 RNF135 TMEM116 CCR10 LRRC4 WLS VNN1

Down-regulated or lower (401):
TRAPPC10, NDUFV3, ZNF600, CAVIN2, ZSCAN18, PANX1, AKR1C3, EGF, GPX3, TGFB1I1, LOC100505608, PTENP1, CHSY1, MLC1, ORM1, RNASET2, RBM14-RBM4, RHOBTB3, VSTM1, LOC100506935, GTF2H3, IDO1, CABP5, SNHG17, MARCHF2,
LOC142937, AK5, PLCL1, HMBOX1, FAM222A, SCARNA17, TRAPPC2, MIR181A2HG, LOC114224, CLEC12B, SLC20A1, NFKBIZ, TSPAN33, GAPDHP62, RUSC1-AS1, LY6G5B, NRGN, LOC642236, STAG3L2, GP1BA, BACH2, MS4A3, TMEM272, POLR2J3, SF1,
PBX1, MTURN, TARP, TAFA2, PDGFD, ID2B, CCZ1B, YPEL1, ZNF818P, DLEU2, ZNF37BP, GSTM2, COX20, MALAT1, CLEC4F, RHOH, ENC1, ZBTB42, DMXL2, PHF11, MS4A7, AMY1A, LGR6, TTC14, ANKRD13D,
ZNF83, CALHM6, GFOD1, CCL3, TMEM181, SRSF6, GGTA1P, DEFA4, WDR11, PRF1, SH2D1B, LOC100507281, FLJ38717, ASAP1-IT2, HTATSF1P2, LOC284837, LOC100130938, MGLL, SMG1P3, CXorf65, LOC100507273, CD72, CCNT1, CCRL2, ZNF329,
PDGFA, SLC16A14, CCR3, GUSBP3, RBM25, SCLT1, RPS27, P2RY14, SLC16A7, PTPRK, PRSS23, GUCY1A1, LINC00260, LOC100132147, ITGB3, KLRC1, SLC18B1, LINC00400, CMTM5, TENT2, GFI1B, COLQ, SRSF4, PPBP, PEX6,
PROS1, ANKRD20A9P, RNPC3, FCGR1BP, FLVCR1, CDC42EP2, GPR82, MKNK1, TNFAIP3, HCG26, DACT1, KLRB1, ZNF542P, EID2B, NLRP2, LINC00528, TRIM58, SMG1P2, UAP1L1, ELOVL7, SPX, SRGAP2, TCL1A, LOC401320, RAB11FIP3,
CXCR6, HES4, ABAT, RSPH10B2, ADGRE1, ZNF658, NBPF12, PCMTD2, GOLGA8H, TTC19, LINC00877, DDX17, UHMK1, CCL4, ANKRD36B, ZNF550, TNNT1, NCR3, WSB1, AGAP4, CD9, LTF, LGALSL, LOC100128868, FLJ12120,
GNAZ, RETN, H2BC11, CLDN5, CHRM3-AS2, SPARC, CTTN, PMS2P9, ERP27, LOC100506312, DENND11, FN3KRP, PAM, LYRM9, ZNF667-AS1, DNAJC7, SNHG5, HAR1A, LOC100134445, SNORD89, KLRF1, XCL2, ZBTB11, LOC100190986, FHIT,
LOC731424, WASF3, ITGA2B, LTBP1, LOC100272216, PF4V1, A2M-AS1, ZCCHC7, CDC42-IT1, C19orf33, TMEM267, LOC100507110, LOC100507153, OVOS2P, SAPCD2, NSUN6, TUBB2A, JAM3, MIR23AHG, IL12RB2, LOC100131993, SMN2, CLIC3, MATK, PRPF38B,
PF4, URGCP, LOC151657, SLC35D3, APOBEC3A, CLEC12A, ZNF404, PRKAR2B, TAF15, NR4A2, NOG, PSMD6-AS2, MMRN1, SNRNP40, TUBB1, PELI1, PSRC1, NT5M, GSTZ1, PRMT6, ASAP2, LGALS12, TMEM97, NBPF1, RUNX1-IT1,
LOC100127972, PRTFDC1, MYOM2, FTX, LOC100506395, POLR2J2, ATP2B1-AS1, SLPI, TEFM, SELP, TRA2A, KLRD1, RNASE3, SNX7, LOC100130175, BEX3, OTUD6B-AS1, LOC100506075, NAE1, SOS1-IT1, SPAG1, BIN3-IT1, LOC100507237, LAIR2, ABCB4,
MT-ND6, FOLR3, CLU, SNORA28, P2RX1, C4BPA, FKBP1B, MYL9, CCDC146, ENDOD1, TTC7B, ATG16L2, ATG16L1, ERAP2, GSTM4, LOC100288675, SLC22A16, CLK4, ABCB1, CXCL5, SETD6, GCNT7, SH3BGRL2, CTSW, ESAM,
SPON2, IGFBP7, HYMAI, NKTR, LOC100506090, BACE2, PLAC8, GUCY1B1, FCRL1, LOC100131564, SLC68A1, LOC153684, LOC100506922, ZFAND6, FAM133B, ADAMTSL4, AQP10, XK, PI3, FSTL1, EVL, TSPOAP1, CEACAM8, XCL1, LOC102724508,
F13A1, LOC727820, PNISR, FCGR1CP, SEPTIN5, ZCCHC2, TMEM158, CLC, LY6G6F, LOC254896, GABPB1-AS1, SDHAP2, TREML1, TXK, HLA-DQA1, THBS1, PRSS33, PLGLA, COL9A3, PEAR1, GTF2H2B, GOLGA8B, SIRPB2, LOC100506992, H1-2,
PPP1R14A, PTGS1, ADORA3, LOC158402, GRAMD1A, GSTM1, PTGDR, SLC24A3, KRT1, KLRG1, ASAP1-IT1, ZNF514, ZWILCH, AGPAT4, NET1, IL2RB, SLC35E2A, ZNF304, TRMT13, LOC100510697, VNN3P, LOC285812, EIF3C, ALPK1, PPCDC,
RBMXL1, AGAP7P, HGD, MS4A4A, GZMB, LOC100507525, CBS, PAPSS1, ICAM4, PLEKHG1, TSPAN13, RBM43, CDK11A, FAM110A, DEFA3, GP5, SETP4, LINC00954, ANKRD13A, IL1A, CUTALP, PTGDS, SEC14L5, H2BC8, TSLIG3A,
LOC100510224
